# Cell-essential genes in KYSE-510

Organism: Homo sapiens
Source: BioGRID ORCS
Library: Human CRISPR Library v.1.1 (CRISPRn, knockout, Cas9)
Format: Pool, negative selection
Genes scored: 17995
Analysis: BAGEL
Hit criterion: Score.1 (Bayes Factor) > 0.0
Study: Behan FM (2019), PMID 30971826

Genes with a Scaled Bayesian Factor (BF) greater than 0 were identified as fitness genes (hits) for this cell line in this CRISPR screen. The modified BAGEL analysis computed gene-level BFs by the sgRNAs by averaging them instead of summing them. A 5% FDR threshold was used.

Hits (1801):
DNM2, NAA15, SUPT5H, EIF6, AQR, VARS1, NAA50, BUB3, CHAF1B, CCT8, RPA2, DARS1, DNAJC9, SRSF3, RBBP4, PPAN, POLR3H, RPL10A, NOP56, POLR2D, LCE1E, RBM14, ARCN1, BCAS2, GSPT1,
RPS5, SF3B3, EIF4A3, ATP6V1A, ATP5F1A, RPLP1, SF3B5, KIN, CHMP2A, SS18L2, SMC4, RPL19, NELFCD, RCL1, UXT, SRSF2, RPL36, RTF2, WDR18, PSMD6, PSMC3, RPL38, ALG2, SNRNP25, HNRNPL,
SRP68, SYMPK, POLD1, RPS16, RPS15A, RPS15, RPS14, RPS12, RPS11, RPP21, RPL8, RPL7A, RPL7, RPL5, RPL37A, RPL34, RPL32, RPL31, RPL30, RPL3, RPL27A, RPL26, RPL24, RPL23A, RPL23,
RPL21, RPL18A, RPL17, RPL15, RPL13, RPL12, RPL11, RPF2, RPAP1, RPA3, RGPD6, RFC5, RCC1, RAN, RAD51, RACGAP1, QARS1, PUF60, PSMG4, PSMB3, PSMA7, PSMA6, PSMA5, PSMA3, PSMA2,
PRPF38A, PRPF19, PRMT1, PRELID1, PPWD1, PPIAL4G, POU5F1B, POLR3B, POLR2K, POLR2F, POLR2C, POLR2B, POLR2A, PMPCB, PLK1, PHF5A, PHB2, PHB1, PFDN6, PCNA, PAK1IP1, PAFAH1B1, NUTF2, NUBP1, NSF,
NPIPA5, NOP58, NOP16, SNU13, NEDD8, NCBP2, NCBP1, NARS1, CIAO3, MYC, MIS12, MED11, MDN1, MARS1, MAK16, MAGOH, MAD2L1, LSM7, LSM5, LSM3, LSM2, LRR1, LAS1L, KIF23, KIF11,
ISCU, IPO13, IARS1, HSPE1, HSPD1, HSPA9, H2BC7, H2AC14, HARS1, GUK1, GTPBP4, GTF2A2, GPN2, GINS2, GGPS1, FAU, FAM86B1, ESPL1, ERH, EIF5A, EIF4E, EIF4A1, EIF3F, EIF3B, EIF3A,
EIF1AX, EEF1A1, DTYMK, DTL, DHDDS, DDX54, DDX47, DBR1, CWC22, CSE1L, INTS11, CPSF3, COPS5, COPB2, CKAP5, CDK1, CDC27, CCT3, CAPZB, SPOUT1, BRF2, BIRC5, BCL2L2-PABPN1, BANF1, AURKB,
ATP6V0D1, ATP6V0C, ARL2, ACTR10, ABCE1, TSLIG1, YARS1, XAB2, WEE1, WDR77, SKIC8, VPS28, VPS25, VCP, UTP6, UBTF, UBL5, UBE2I, UBA52, POLR1F, TUBG1, TUBB, TUBA1B, TTC27, TRMT112,
TRIAP1, TOP2A, TIMM13, THOC2, SSU72, SRP54, SRP19, SRBD1, SNW1, SNRPG, SNRPF, SNRPE, SNRPD3, SNRPD1, SNRPA1, SNRNP200, SMU1, PRELID3B, SF3B4, SF3B2, SF3B6, SF3A3, SEC13, SBDS, SARS1,
RUVBL2, RSL24D1, RRM1, RPSA, RPS8, RPS7, RPS4X, RPS3, RPS29, RPS28, RPS23, RPS21, RPS20, RPS19, RPS18, SEC61A1, RHEB, EEF2, CLP1, TOP3A, WDR43, SPC24, RPP38, CRNKL1, RPL6,
CNOT3, RPA1, SF1, RRS1, NAPA, MFAP1, UTP4, TUBGCP4, COPB1, U2AF1, CHCHD4, NAA38, H2BC3, TPT1, WDR1, LONP1, PPP2R3C, POLR3A, KRTAP5-10, H2BC13, SACM1L, FARSB, DDX39B, GINS1, VIRMA,
RBMX, SAMM50, PRAMEF6, DAD1, TONSL, RBX1, NAT10, ANAPC10, TBC1D3F, CINP, PPIA, NIP7, CARS1, WDR33, SART3, ZPR1, ARIH1, MCM7, PRPF31, IPO11, ATP5F1D, UTP15, MED20, PNO1, MED4,
POP5, SUPT16H, MZT1, ARFRP1, RPLP0, CDC37, PDPK1, SPC25, EFTUD2, CHMP6, CTR9, TBCD, DDX49, SAP30BP, CDIPT, POLR2G, CIAO2B, CTDP1, PSMA1, PSMC2, MPHOSPH10, TSR2, PPIL1, ACTL6A, RACK1,
MED31, TAF6, SLU7, HSD17B12, GTF2E1, HAUS3, TXNL4B, UBE2M, NIFK, COPS2, PPIL2, SRSF1, PSMD12, EIF3D, DCTN6, SCD, PTDSS1, PES1, PDCD7, CDC16, CENPK, PCID2, WDR75, KAT8, PRMT5,
HNRNPK, TRNT1, CPSF2, H2AC17, STX4, GPN1, RPS13, UPF2, PRPF4, COPS6, TIMM9, CDC23, PRIM1, TICRR, POP4, POLD2, ORC6, DDX21, TSR1, EIF2S3, RINT1, PPP1R7, DKC1, ANAPC1, TRAPPC3,
METTL16, NUF2, GNL3, PMPCA, AFG3L2, ATR, ALG11, INTS9, ERCC3, STXBP3, CCNK, RPS27A, NCAPG, RPLP2, ATP5PB, SNRNP27, AFG2B, NSL1, RSL1D1, ECD, ALDOA, SDAD1, PSMB4, NUP85, POP1,
RRN3, PRPF8, NUDT21, IMP4, RRP1, MTREX, SEC61G, RPL13A, GTF2B, DDB1, HJURP, CDK9, NUP160, DYNC1I2, UBA1, XRCC6, INCENP, GTF2E2, ATP6V1E1, DDOST, PTPN11, KARS1, CENPM, TCP1, LETM1,
MFN2, CDC42, HAUS1, SNAP23, RBM17, IGBP1, HEATR1, EIF2B2, XRN2, SCAP, OSGEP, DDX20, RIOK1, SKP1, INTS2, RPL36A, POLR1B, GEMIN6, SRSF7, CCT6A, RANGAP1, TOMM22, WDR82, RAC1, CENPW,
PSMB5, PSMB2, CENPA, RMP64, ABCB7, STEEP1, EXOSC7, NHLRC2, PYROXD1, H2BC21, POLR2H, H3C13, SF3B1, TRAPPC1, GRB2, DMAP1, THG1L, SUPT6H, NOP10, SNAPC3, TAF10, PRPF38B, PCBP2, EIF2B5, PSMB1,
DUT, MED14, DIMT1, UTP20, RPP14, TXNL4A, PLK4, BYSL, RGP1, GRPEL1, RHOQ, LCE2A, NOL10, PSMC6, EXOSC9, EXOSC3, AFG2A, DDX56, BRD4, CENPN, EMC7, TBCA, GEMIN8, ATP6V1B2, PWP2,
WDR3, PSMD11, SNRPD2, POLR1C, ATP6V1C1, SNRPB, ELAC2, TUT1, DHX9, RFC2, ELP3, PMF1, EIF2B4, FDPS, RRP15, TP53RK, MYH9, EIF3I, CHEK1, ERVW-1, NRBP1, MCM3AP, MED6, NUP93, PSMA4,
SOD1, DHFR, LYRM4, TOP1, PSMG2, ELOB, RFC3, SRPRA, TIMM10, CENPC, RAD51C, YJU2, MCM6, GEMIN5, ZWINT, LARS1, TXN, OIP5, ACTR2, ELOC, SDE2, DDX18, TANGO6, NSA2, LSM4,
POP7, RPS2, CDC7, GINS4, KANSL2, CIAO1, NDOR1, TELO2, ZCCHC9, EXOSC4, PPP2CA, RARS1, DHX33, AIFM1, EIF3CL, TUBGCP3, RPL14, UPF1, EXOSC2, MED28, PGGT1B, DNM1L, ATP1A1, SLC35B1, KPNB1,
TAF1B, AAMP, ANAPC4, SNF8, DHPS, NUBP2, ARPC4, DHX37, IPO7, PSMD3, RTCB, ATXN10, COPS8, DHX15, UFD1, CPSF1, POLR3F, RABGGTB, H2BC9, CDC123, LTV1, RPL18, ESF1, RRM2, DDX10,
EIF1, CDIN1, HAUS4, FCF1, PSMB7, NOP14, LUC7L3, NUCLEOLIN, BUD23, RPS25, PREB, ALG1, FDX2, SNAPC2, CDC5L, RIOK2, EPRS1, WARS1, COPA, RNMT, PPP2R1A, PPP1CB, NRF1, LSM10, IMP3,
FARSA, EIF2B3, CCT2, TARS1, PPP4C, MT1H, RUVBL1, RPS9, EIF1AD, WDR36, POLR2L, ETF1, BCCIP, POLR3C, NVL, ILF2, UBE2N, ALG14, PPIL4, ATP5F1C, TTC1, COX17, TSG101, NUP43, ARL1,
ATP2A2, GARS1, TTC4, RPL7L1, PSMB6, TNPO3, TRAPPC8, H2AC6, PIK3R4, MCM5, RPS6, WDR7, POLR1E, SEH1L, MCM2, BMS1, NOL9, RPAP2, CSTF3, DONSON, PSMD2, NOL7, ALG1L1P, ACTB, MAT2A,
NOL6, POLA2, RAE1, ATP6V1G1, TINF2, ABT1, NEDD1, TOPBP1, CPSF6, CACTIN, CCT7, GTF3C5, SPCS3, MRPL34, CFAP298, EAPP, PSMG3, PPA1, HAUS7, GEMIN4, CMPK1, RIC1, USPL1, RPL27, SF3A2,
USP5, H2BC15, ATP5MG, BOP1, CTCF, PLGLB2, BRF1, USP39, ATP6V1D, SYS1, EIF3E, EFL1, RNGTT, RPL4, NCAPG2, SMC6, NDUFS2, THOC7, PAM16, COPZ1, DYNLRB1, COG8, MOB4, DIS3, PIK3CA,
HNRNPU, BET1, CRLS1, EIF3G, CRCP, RPL35, GTF3A, POLR2E, SASS6, UBAP1, POLE2, MBTPS2, H2BC4, TIMM44, TRAPPC2, SAP18, GGTLC2, RPL10, GTF2H2, ORC4, DNAJC11, NPAT, NOB1, DNAJA3, TMEM41B,
DPH3, SMARCA5, GOSR2, SNRNP40, PSMD14, ELP6, INTS4, POLR1A, WDR55, GABPA, RBBP5, RAMAC, PFDN2, PWP1, RPS24, COPS4, ATP6AP2, RPP30, GTF2F2, GNL2, NOL8, NCAPD3, OPA1, ZNHIT2, HINFP,
PPP1R12A, GET3, MASTL, RBM19, TGIF1, CTNNBL1, STX18, NPLOC4, SF3A1, TAF1C, URB2, RRP9, THOC5, PDRG1, RABGGTA, EIF2S1, EXOSC8, DNAAF10, ILF3, ELP1, CUL2, CDT1, MMS19, H2BC11, EIF3C,
SPDL1, DCTN3, GPS1, RPL22, MAX, YAE1, PIK3C3, ACTR6, VEZT, CDC20, DSN1, FIP1L1, VMP1, METAP1, THOC3, LCE1F, METTL14, PRAMEF5, LSM11, DENR, POLA1, SRRT, MEPCE, WDR12, CCDC59,
CCNH, SUPT4H1, COPE, TUBGCP2, TOMM40, PKM, MBTPS1, ANKLE2, NOC2L, WBP11, MTOR, ANAPC2, GTF3C1, HAUS6, TERF1, NUP88, BUD31, GPKOW, RFC4, 729574, NMD3, ZBTB11, CSNK1A1, ZCRB1, ARL4A,
YBX1, NOTCH2NLA, NMT1, PCYT1A, FBXO5, LCE1A, COPG1, TPRKB, SRP72, TAFAZZIN, TRAPPC5, XRCC5, DHX8, ORC5, KRR1, UTP25, USP17L5, NDUFC2-KCTD14, SMC5, CCND1, DCTN5, ATP6AP1, CCNA2, DDX41, UTP11,
SRFBP1, TTK, TCOF1, TFIP11, WDR46, U2SURP, DHX36, MED21, PRC1, LSG1, KRTAP5-3, U2AF2, MED27, EIF3J, CDK11A, NUDT4, UTP18, KANSL3, DUXA, MRPL10, TUBA1C, SNAPC4, CEBPZ, NHP2, KIF14,
PTPN23, ACTR3, CDK7, ALYREF, GTF2H2C, ERCC2, MED22, TTI2, ISY1, BUD13, FNTB, ELP4, SMC3, CENPE, RBBP8, H3-4, CIAPIN1, RBBP6, NGDN, NCAPH2, HYPK, GTF2H1, ABCF1, SPCS2, CNOT9,
NUP98, NDUFC2, POMP, PRPF18, BRIX1, IFITM3, NAA20, URB1, SEM1, POLR2I, AK6, DHFR2, PHAX, TEX10, SRPRB, PMF1-BGLAP, KRTAP5-6, KRTAP5-1, UBA2, COQ4, TRIM49D1, POTEJ, POLR3K, RNF103-CHMP3, MCM3,
RNPS1, HCFC1, GRWD1, ARMC7, EIF3M, ISCA1, RNF113A, KRTAP9-4, TDP2, BUB1B, ATL2, SMC2, TBL3, MRPL17, RPF1, DDX59, ELP2, PDCD6IP, DNAJC17, UBB, DDX52, COG3, GTF2F1, BCL2L1, ALG13,
CCDC12, FBXW11, WDR70, NPM1, NDUFAB1, SMG1, RNF20, SNAPC1, NRDE2, GOLGA6A, NOL12, GEMIN7, RBMX2, PCBP1, SMNDC1, TRAPPC11, MRPS10, DYNC1H1, DHX16, SSRP1, CDC45, MED17, AIRIM, CTPS1, YKT6,
RUMY4, LCE2B, CHERP, FAR2, CHMP4B, TIMELESS, ZBTB17, GTF2H3, NELFB, ELL, GTF3C2, LIN52, PSG5, RPS10, RFT1, MIS18A, MT1E, PGS1, POTEI, CLNS1A, GBF1, LTO1, NSMCE2, SRP9, MCRS1,
EMC3, EMC2, CFL1, ZNF407, CHMP7, NCAPH, HNRNPH1, SRCAP, CEPT1, HSCB, SIGLEC11, NOP53, PRPF40A, POLRMT, RRP7A, METAP2, NLE1, DPAGT1, NKAP, PABPN1, NAA10, ANLN, ELP5, CDAN1, XPO1,
CDC73, NOM1, PISD, CHORDC1, RBM8A, TPR, USP10, RMI1, H3C14, GNL3L, LSM6, CHAF1A, INTS8, H2BC6, GTF3C4, VMA22, GMPS, BUB1, HAUS2, SKA1, AATF, GTF2A1, ORC1, IQCB1, GOLT1B,
URM1, MED18, VHL, ATP5PD, NUS1, TMA16, WDR5, COX7C, SLC9B1, GLMN, ATP6V1H, MRPS34, KNL1, SBNO1, ZBTB35, POU5F1, PGAM4, IMMT, MCM10, ISG20L2, DNTTIP2, POTEM, NSMCE3, RPP40, LIN9,
NOC3L, DEFB104B, PPAT, CTU1, ATP6V1F, BORA, DGCR8, NOPCHAP1, CDC6, DOHH, PPP1R11, HAUS8, ECT2, CEP55, H2AC12, SNAPC5, COPS3, UBE2L3, TTI1, POLD3, ORC3, RNPC3, PSMC1, INTS3, SLBP,
PNN, DEFB4A, LCE2C, GNB1L, LAMTOR3, RTEL1, SKA2, ATAD1, IDI1, CDC26, CSNK2B, CROCC, TAF1A, SSB, RPTOR, ZMAT2, DDX3X, HUS1, CCT5, IARS2, CTAG1B, GPN3, POLE, CAB39, GAK,
ING3, UTP14A, LLPH, HDAC3, TUBGCP6, MMS22L, NDUFV2, RBM22, HYOU1, PPP1R10, EIF2S2, NDUFB3, CENPI, LAGE3, EXOSC5, HMGCS1, PYURF, GAR1, NOP9, VTI1B, MOCS3, DCTN2, NOL11, DLGAP1, EEF1B2,
NAA25, TRMT5, PSG6, SHQ1, MRPS14, TRRAP, TARDBP, CWF19L2, WBP1, KRTAP5-8, NUP133, MCL1, MYL12A, INO80, STN1, ATP5F1B, TIMM8A, DDX23, BIRC2, MCMBP, YARS2, RBM18, SLC7A6OS, CLPB, DHX38,
NDUFA8, UBA3, NUDC, PKMYT1, PSMC4, AKIRIN2, ARHGEF35, POLR1H, ANAPC5, ZFAND5, MLST8, MCM4, TACC3, MRPS18C, SMC1A, POTEG, SLC25A5, GABPB1, H2BC26, DDX46, NDUFA11, INTS7, VDAC1, TAF12, COG1,
NAE1, NDUFB9, ARGLU1, PIGY, COX20, ZNG1A, HAUS5, ATP5MGL, ZNG1C, KIF18A, RASA4, EIF5AL1, NUP54, PELP1, NUP50, SRP14, TSEN2, TMEM242, SFPQ, BIVM, AARS1, SNRPB2, PDSS1, SNRNP35, SLC25A3,
NELFA, MTBP, VEZF1, TUBGCP5, KRT81, MRPL39, GPHRB, BLM, GMNN, CFAP20, SYF2, PITRM1, RRP12, SUGT1, GOT2, COX5A, H2BC17, EIF5, AURKA, TIPIN, RAD1, PTTG1, RAB6A, VMA21, CCNB1,
MARCHF5, POM121C, EXOSC6, NDUFS5, AHCTF1, SOD2, NUP214, RFC1, TCEAL3, ZFP69, PRR13, FLVCR2, WARS2, GPHRA, FUBP1, UBE2NL, RBM25, RGS13, HTRA2, HTATSF1, CLSPN, DEFB103B, ZNF492, DROSHA, DDX27,
SNUPN, TUBB4B, PIGW, MPHOSPH6, MAP1LC3B, ZNF335, MCPH1, PSMD1, RPAP3, MTRF1L, H2BC8, EIF5B, GAPDH, POTEE, LCE2D, NACA, ANKMY2, CRKL, CRCT1, NKAPD1, GTF2IRD2B, TMEM258, TIMM29, KIF4A, SCFD1,
SSX2, SLC39A7, NUP205, HSPA8, ZNF273, SLC7A1, FCGR1BP, ATP5PO, ASCC3, CIAO2A, ZNHIT6, VPS37A, SNRNP70, ACTR1A, MRPL45, ZNHIT3, COMMD3, ETFRF1, MRPL42, POLR1D, DPH1, LILRA1, C2orf76, VPS16, SEC61B,
REV3L, FKBPL, LCE3D, PNPT1, MYBBP1A, GTF3C3, SPRR2G, URI1, GINS3, SUGP1, ACTG1, DDX19A, ATP6V0B, CNOT1, S100A7A, RRP36, DSCR4, DNAJC8, FSAF1, TUBG2, PAICS, NUP155, APIP, LGALS7B, RAD9A,
TFAM, PDE6H, BACC1, RHOA, NFYB, CRIPTO, SMG6, LIMS3, TNPO1, NUP35, TPI1, PSMG1, H4C11, GGTLC1, SVBP, ANAPC11, RSPH9, SON, TSEN54, INPP5F, TUFM, KCMF1, VPS50, USP36, SGO1,
COG7, TBCB, DAP3, KRTAP5-11, OXA1L, KTI12, HNRNPM, AP2M1, EIF2B1, H2AC11, SART1, NSMCE4A, ICE2, POLR3E, CDCA8, ADAT3, DCUN1D1, NFYC, CD3D, MTPAP, NUFIP1, NXF2, ANGPTL5, PLRG1, XRCC2,
MRPL57, IPO5, PARL, PRDM10, MRPS33, MED30, USP8, GATB, ZNF382, NANOGNB, TAAR1, FNTA, CCT4, EGR2, TIMCC, ESS2, SRSF6, AMY1B, TMEM183A, ACO2, FBL, CPSF4, SNRPC, SMIM3, TMEM167A,
ENO1, ZNF830, RWDD4, MRPS18A, MRPL41, DDX55, ARHGEF7, SRSF11, PRORP, FXN, RTF1, CSTF1, SPRR1B, CHMP3, RABL2A, MED10, RPN2, XPO5, SSBP1, MTFMT, CFC1, MED7, STRAP, IGLON5, KIF20B,
COQ2, NDUFA1, DIDO1, CXXC1, NDUFB8, TM2D2, DPY30, CLDND2, ZNF212, NSUN4, NR2C2AP, MCTS1, HMGB3, MVD, ADSL, ACTR8, ZC3H8, RMI2, ZNF431, PTCD3, HSPA13, SDHC, MTRR, SOFU1, CIT,
MRPS21, ACIN1, AP3S1, NUP62, TRMT6, TBCC, MAD2L2, YME1L1, CLASRP, MRPL28, ZNF845, FCER1A, MRPL16, CDC40, NAPG, BCS1L, PAPOLA, WDR83, H2AC25, NDUFC1, IL19, MAPK1IP1L, TYMS, SHLD2, MRPL37,
SRSF10, DEFB103A, MRGBP, HGS, ASH2L, RFPL4A, PHGR1, MTIF2, SERBP1, RBM39, RNF168, RNF212B, FAM50A, HSPA5, PRPF6, COX19, FES, VNN2, UPK3BL1, ALKBH3, C12orf75, ATP5ME, AASDHPPT, ZNF593, TAF3,
PPRC1, NBAS, TAMM41, LRRC4C, PPP1CA, CCNC, HAPSTR1, DNAJC24, YJU2B, TAF8, TRIM49, LTF, TTF2, OLA1, CCDC51, CCNYL1, NDUFV1, LRP12, PCF11, VPS29, MARS2, PLAC1, NRDC, CHMP5, PFDN1,
ADH5, LIMS1, PPIE, NCK1, NUMA1, SIN3A, HAPLN2, AP2S1, DDA1, OSBPL1A, PELO, PSAT1, MRPS25, DCTD, PSMC5, H2AC20, TRNAU1AP, RBM7, WNK1, ATP5PF, PAXBP1, SKAP2, INTS10, VDAC3, RAP1B,
PDAP1, FAM91A1, ZNF207, MRPS31, MRPL43, KRTAP5-5, YTHDC1, ZNF730, RTRAF, TMX2, SENP6, DDX24, CHKA, RPS19BP1, ZBTB41, NDC80, LRRC8C, XRN1, GFER, MRPS28, MRPS17, MRPL36, TAF13, PLA2G7, MAGEA2,
ACLY, TCP10L2, LAMTOR1, TIMM22, NUP107, FECH, LCE1C, CFLAR, MIOS, PFN1, SURF6, ING2, METTL5, MED9, ASCC1, NXT1, VPS54, SLIRP, DEXI, PSMD8, WDR24, LRFN3, DNAJA4, BOLA3, H2BC5,
INTS14, MED8, RPUSD4, VMA12, TFRC, LPA, ZMAT5, HMGA1, FAM149B1, MRPL50, DYNC2LI1, SUCLA2, USE1, RPL28, NARS2, DBF4, PRPF3, C1D, KISS1, SACK1E, INTS1, ZNF705D, PARS2, RBMXL1, BDP1,
AKR1B15, MRPL35, CEACAM3, C6orf89, TAF2, VPS45, PSMD7, MRPS5, GBP5, YWHAE, CNOT7, PSMD13, PTPMT1, NCAPD2, RBSN, EEF1G, SAE1, NSMCE1, TOMM20, MRPL38, MRE11, UBE2V1, TBL1XR1, TSLIG3B, PPP2R2A,
TPX2, H4C14, ZNF486, DNLZ, BMI1, NDUFB4, EEF2KMT, LIAS, THAP5, NSUN7, MRPL11, DNAJB6, HPCAL1, SYT15, PREPL, RBM28, SSX4, SEC63, KLF16, SAMD9L, BNIP3, CAMLG, COX18, WDR25, EIF4E2,
PSG2, NFU1, NELFE, LILRA6, CKS2, POLR2M, UBA6, RALBP1, KNTC1, SETD1A, NOC4L, LGALS9, MRPL51, SUMO1, RAD17, RNASEK, BANP, CHCHD3, WDR74, IL9R, PTMS, UQCRFS1, DDX1, HIBCH, CCDC66,
DICER1, CD9, VPS18, PKN2, PRPF39, CD177, EIF1AY, MAD2L1BP, MYBL2, IER3IP1, PDZD9, PPP1R2, WAC, COIL, CAMSAP2, SUPV3L1, SUDS3, ZC3H13, UBE2H, H2AJ, SARS2, TSEN34, MMGT1, HNRNPC, HLA-A,
NDUFA5

Cells: KYSE-510 (Cancer Cell Line)
Setup: Timecourse, 14 Days
Phenotype: cell proliferation
